Organism: Homo sapiens
Source: Harmonizome dataset LINCS L1000 CMAP Signatures of Differentially Expressed Genes for Small Molecules
Set type: small molecule perturbation
Association: gene-small molecule associations by differential expression of gene following small molecule perturbation
Measurement: gene expression by L1000 assay

Increased expression (59):
1060P11.3, ADAMDEC1, AKR1C2, AKR1C3, AMD1, ANKHD1, APOD, ARPP19, ATP1B1, ATP2B1, BCL2A1, BHLHE40, CCL19, CD164, CD24, CD59, CHI3L1, CHMP2B, CSRP2, CXCL13, CXCL14, EMP1, ENPP2, ETS2, EZH2,
FBXO11, G6PD, GGH, GLUL, GSN, IGFBP2, IL32, KRT5, KRT6A, KRT6B, LGALS3BP, LTF, MMP7, MMP9, MYBPC1, NR4A3, P2RY13, PAPOLA, PI3, PKP1, RGS2, RHOH, SELENOP, SFN, SH3BGRL,
SLC16A1, SLC26A3, SPRR1A, SPRR1B, TIMP3, TXNIP, VAMP3, WDR1, XIST

Decreased expression (63):
ADGRG6, ANXA4, APPBP2, ASS1, ATXN1, BAZ1A, BRCA1, CALD1, CAST, CD55, CDK14, CRIM1, DPP4, DUSP3, FNDC3B, GATM, GOLGA8A, GOLGA8H, GPX1, HOXC6, KIF14, KLHDC2, KRCC1, LAMB1, MFAP5,
MGAT2, MTDH, MYO6, MYRF, NMT1, NPAS2, NT5E, NUP62, PAPSS2, PBX3, PDS5A, PKP4, PLAAT3, PLAC8, PLEKHA5, PMS1, PPARG, PTGIS, PXDN, RBM15B, RBM34, RXYLT1, SCGB1D2, SCNN1A, SEPTIN10,
SPG11, SRGN, SSR1, TBC1D31, TBC1D9, TES, TFPI2, TIMM9, TOR1A, TRIP6, UBE3C, VCAN, WASHC4

Set: BRD-K06436323_3-ethyl-6-{4-[3-(trifluoromethyl)phenyl]piperazin-1-yl}pyrimidine-2,4(1H,3H)-dione_HEPG2_6.0_h_10.0_um
